Set: Vecuronium Bromide-0.05 mg/kg in Saline-Rat-Liver-3d
Species: Rattus norvegicus
Database: Enrichr library DrugMatrix
Set type: genes differentially expressed in rat or human cells and tissues after a compound
Resource: https://ntp.niehs.nih.gov/drugmatrix/

Up-regulated or higher (261):
Abcb11, Abcc2, Acadm, Acox1, Acp2, Acsl1, Acta2, Adh1c, Ahcy, Akr1d1, Alad, Alas2, Alb, Aldh6a1, Amacr, Ankrd13c, Ap2m1, Apcs, Apoa2, Tat, Atf3, Atp1b1, Atp5mc2, Atp6ap2, Avpr1a,
Azgp1, Bckdhb, Bhlhe40, Bkgd, Bmal1, Btg2, C13h1orf115, C17h6orf62-ps1, C1qbp, C2, C4bpb, Carhsp1, Cbs, Ccnl1, Cd14, Cdh1, Cdo1, Cdv3l1, Ceacam1, Ces1c, Cfl1, Cisd1, Clcn1, Clpx, Cltc,
Coa5, Cox5a, Cpb2, Cpeb4, Csad, Cth, Ctsc, Ctsf, Cxxc5, Cyp1a2, Cyp2a2, Cyp2c11, Cyp2c22, Cyp2e1, Cyp2f4, Cyp3a18, Cyp3a23-3a1, Cyp4f6, Cyp7a1, Ddc, Depp1, Dgat2, Dhtkd1, Dmgdh, Dnase1l3,
Dpp4, Dpyd, Dstn, Dusp7, Ebp, Ece1, Echs1, Eci3, Egfr, Eif5, Enc1, Enpep, Enpp1, Ephx1, Ephx2, Esd, Fads1, Fah, Fbp1, Fbxo7, Fbxw5, Fh, Fmo1, Fos, Fzd5,
G0s2, G6pc1, Gbe1, Gc, Gck, Gckr, Gjb1, Glul, Gpbp1, Gstm1, Gstt3, Gucy1b2, Haao, Hadh, Hao2, Havcr1, Helz2, Hibadh, Hmga2, Hnrnpk, Hnrnpm, Hp, Hrg, HSD3B, Ibsp,
Icam1, Id2, Il1a, Immt, Insig2, Itih3, Itih4, Jun, Kat2b, Kctd6, Klf6, Pnp, Kmo, Kynu, Ldha, Litaf, Lrpprc, Lypla2, Maob, Mapk6, Marchf6, Masp1, Mdh1, Mgat4b, Mif,
Minpp1, Ndel1, Nedd4, Nfe2l2, Nipsnap1, Nit2, Notch2, Npc2, Nr1h4, Nrep, Nsdhl, Orm1, Osbpl9, Otc, P4hb, Pah, Papss2, Pcbp1, Pccb, Pck1, Pdia4, Pdk4, Pgam1, Pgk1, Pigr,
Plg, Plk2, Plpp3, Pnrc1, Pon1, Pon2, Ppif, Ppp1r3c, Prkci, Psmd2, Psmg1, Pts, Pttg1ip, Pyroxd2, Rab38, Rack1, Rb1, Rbp1, Retsat, RGD1309362, RGD1561181, RGD1564906, RGD1565889, Rida, Rmnd5a,
Rnase4, Rnf19a, Rpl10, Sdcbp, Sdhd, Secisbp2l, Serp1, Serpina3c, Serpind1, Serping1, Sert1, Slc10a1, Slc19a2, Slc25a25, Slc25a3, Slc37a4, Slc38a2, Slc39a4, Slc39a8, Slco2b1, Smad5, Smpd1, Snx3, Spcs3, Sptbn1,
Srsf5, Ssx2ip, Stradb, Stt3b, Sult1a1, SULT1C1, Sult1e1, Dst, Sumo3, Sypl1, Syvn1, Tcp1, Tent2, Tfrc, Tgm2, Tgoln2, Thada, Tmed10, Tmed7, Tmem14c, Tmem167b, Tmem97, Trib1, Tsc22d1, Ttc13,
Ube2j2, Ugt2b15, Upb1, Uqcrc2, Urah, Vdac2, Xpo7, Ybx3, Zfp36, Zfp36l1, Znrf1

Down-regulated or lower (339):
Nme3, Txn1, Glyatl2, Ebpl, LOC685548, Ube2f, Ndufb5, Rab11a, Tnfsf12, LOC120101643, Etfb, Akr1a1, Pfdn5, Rnf130, Gsta3, Psmb7, Sc5d, Mrpl43, Atp5f1d, Tbca, Psmb10, Fabp7, Hmgn1, Pxmp2, Psma5,
Fkbp11, Nos2, Fcna, Washc3, Pop5, Fth1, Msmo1, RGD1565157, Psme2, Cmbl, Psmd4, Mrpl9, Ndufb8, Mrpl41, Gadd45gip1, Ndufv2, Serpina10, Eef2, Lcat, Fabp1, Commd5, Baat, Aadac, Rab5if, Tsku,
Cyp2c6, Fetub, Dus1l, Churc1, Rps20, Ypel3, Canx, Atp6v0b, Apoc1, Acaa2, Srrm2, Mbl1, Bola1, Clu, Hhex, Psmd3, Iah1, Asgr2, Use1, Eif2s2, Banf1, Tmem223, Mrps28, CES5, Gdi2,
Ubxn6, Manf, Mrpl32, Pgrmc1, Cela1, Apoe, Sdf2l1, Sar1b, Cope, Fmo3, Sars1, Apoa1, Psma6, Pfdn1, Ugp2, Cstb, Glod5, Dio1, Ipo7, Slc22a7, Ndufa5, Psma4, Ninj1, Pacc1, Osgin1,
Asic3, Mrpl16, Kcna2, Rarres2, Mgmt, Decr1, Gsta2, Bcas2, Rcl1, Tmem256, Bsg, Ccs, Pemt, Arf5, Reep6, Srd5a1, Dynll2, Luc7l2, Rab29, Msrb1, Fam162a, Cyp51, Nit1, Rpl10a, Slc66a2,
Tor1a, Mrfap1, Grpel1, Tln2, Lurap1l, Mrps14, Eif2s1, Ldhal1, Grhpr, Atp5mf, Rpl32, Wbp2, Vkorc1, Hspe1, Ang, Gnb1, Cox7a2l, Inhbe, Mrpl18, Plau, Gemin6, Rpl29, Mtarc1, Psmb3, Lamtor2,
Cavin3, Lrp1, Rpl6, Mrpl42, Rpl39, Atp5f1c, Dohh, Mrpl14, Rpl35a, Rnaset2, Mrpl30, Apoa5, Tpt1, Cmpk1, Snrnp25, Nubp1, Comt, Tmem176a, Fads2, Selenof, Eif4a1, C9, Babam2, Myd88, Dcxr,
Lrpap1, Map2k5, Macrod1, Cops9, Wdr18, Hprt1, Tacr1, Mrps35, Aox1, Furin, Amfr, Rpl18, Trir, Popdc2, Pabir1, Mrps24, Tram1, Hspa5, Rbbp7, F5, Timm13, Usf2, Pecr, Proc, Creg1,
Prodh2, Gcgr, Idi1, Gch1, Naxd, Dexi, Uqcc2, Lage3, Rps11, Cox7b, Mlycd, Stard10, Cdc50a, Hsd17b2, C3, Mpp1, Mrps5, Hacl1, Snw1, Acox2, Vps51, Rps3a, Btf3, Rps15, Mvk,
Nudt4, Cd74, Stbd1, Prlr, Cd302, C5h1orf174, Polr2i, Ndufb11, Eef1b2, Cpt1a, Ndufb7, Fgb, Swi5, Rps19, Uxt, Col18a1, Mtarc2, Sccpdh, Serpina3n, Khk, Atp5mc1, Nme2, Timm10, Selenow, C4bpa,
Tubb4b, Srsf11, Mrps23, Acsl4, Psmd6, Acaa1b, Rps17, Capn15, Auh, Rpl23, Tyrobp, Pold4, Rrp7a, LOC679725, Ssr2, Isca1, Lsr, RT1-Da, Clta, Anapc11, Hpn, Creld2, Sec11a, Chchd3, Taldo1,
Pdia5, Dnajc15, Rpsa, C5h1orf210, Rps6, Rps10, Gclm, Rnls, Isoc2b, Ccl6, Tmem205, Pgap6, Plaat3, Atp5mc3, Ghdc, UGT1A6, Gnmt, Slc27a2, Vps29, Mrps11, Trappc5, A2m, Nptxr, Acadvl, Guk1,
Atp5f1a, Mrpl53, Mrpl11, Ran, Ndufs7, Psmb4, Ttc1, Hsd17b6, Psmc2, Hspa8, Psme1, Yipf1, Yrdc, Abhd2, Mpc1, Tars1, Rpl12, Ca3, Tprg1l, Sdf4, Selenop, Txndc15, Mvd, Trap1, Ntmt1,
Ppp1ca, Perp, Isca2, Hsd17b10, Rps8, Hoga1, Ciao2a, Gamt, Gchfr, Fahd2a, Sds, Ssna1, Ubl4a, RGD1563521
